Sonoselective Transfection Vasculature Blood-Brain GSE141728 1
Mus musculus, Enrichr library RNAseq Automatic GEO Signatures Mouse

Study: GSE141728
Set type: genes differentially expressed between conditions of a GEO RNA-seq study

Up-regulated or higher (250):
Rerg, Calr, Ndufa3, Ncdn, Klf13, Pam16, Ogdh, D130007C19Rik, Fbxo2, Bcl7b, Cox7c, Matn2, Gmps, Pdcd5, Rtn4rl1, Slc22a17, Prr15, Nacc1, Ctif, Tomm40, Snw1, Kcnab2, Rpl41, Fndc4, Vps72,
Taf10, Nudc, Csnk2a1-ps3, Rps6, Srsf4, Calm3, Atp5f1d, Rpl18a, Carmil2, Ccdc85b, Igkc, Cox5a, Rusc2, Unc5a, 2310011J03Rik, Habp4, Akt1, Sf3a2, Pkm, Prdx5, Usp17la, Rnf187, Snx1, H2-D1, Atp1a3,
Slc5a5, B3gat3, Wars1, Nrxn2, Ferry3, Rpl21, Rxra, Tmem160, Ccdc12, Dgkg, Loricrin, RP23-220F20.2, Spr, Thrap3, Mlycd, Rcan2, Mgat3, Taf15, Ube2g2, Hnrnpab, Anapc13, Nefm, Rpl35, Cldn3, Chd9,
Rptor, Plcl1, Anxa11, Msrb2, Rps7, Cacng8, Lsm4, Bcl2l2, Ociad2, Pfdn6, Ap4m1, Map1b, 5730409E04Rik, Mt3, Rps23, RP23-221P20.2, Mbd3, Mta3, Pnkd, Wipf3, Abca8a, Vapb, Pecam1, Zfp428, Galnt18,
Drap1, Rbm15b, Tspan17, Rps28, Lypd8, RP24-156K15.2, Gtf2f1, Lgals4, Psmc5, Ndufs5, Gnl1, Pgp, Nedd8, Rps16-ps2, Gapdh, Rps29, Derl3, Anp32a, Trnp1, Krt19, Ptms, Thra, Nefh, Emc10, Bloc1s4,
Nt5m, AW822252, Park7, Igha, Smap2, Muc13, Comt, 1810049J17Rik, Smdt1, Tbc1d10b, Rplp2, Cotl1, Mapk8ip2, Tceal3, Ccdc92, Nol3, Sprr2a2, Tcf7l1, Scn1b, Gm15515, Rps8, Stub1, Flywch1, Rpl10a, Dmbt1,
Barx2, Romo1, Prrc2a, Nicol1, Hspa5, Raph1, Map7d1, Rpl27a, Polr2l, Rpl11, Ptpn18, Lypla2, Cnih2, Atp5mg, Gemin7, Sptb, Pdap1, Gpatch4, Atp1b1, Ppp1r9b, Rpl13, Rpl37, Krt8, Fam219a, Slpi,
Peli3, Fau, Septin9, Ina, Tbkbp1, Diras1, Rapgef2, Smarca2, Rpl28, Stx1b, Vmn1r61, Rpl37a, Eif4a1, Gm42715, Eef1g, Rnf10, Lurap1l, Evc2, Mif, Rpl27-ps3, Tex2, Ywhag, Cyc1, Uqcrc1, Gm5124,
Ppl, Alad, Nptx1, Oaz1, Grb2, Glrx5, Atp2a2, Nefl, Eno2, Pcsk1n, Prrc2b, Abhd8, Got1, Bdkrb2, Sncb, Ubb-ps, Trir, Rpl36a, Snrpn, Scand1, Lonrf3, Gm8797, RP23-296K6.1, Gadd45gip1, Spryd3,
Ppm1h, Prkca, Arhgef17, Map1s, Cend1, Atp5me, Ndufb4, Epcam, Elp6, Arpc4, Dynll2, Spink4, Rrp7a, Thg1l, Dnajb11, Ccdc124, Cldn7, Chchd10, Aldoa, Polr2f, Adprh, Efhd2, Rnasek, Peak1, Tspan1

Down-regulated or lower (250):
Gm29216, Atp11b, Zfp991, Mmp12, Zbtb1, Slc6a18, Eif4a-ps4, GM21897, AC182748.3, Gm42857, Brinp3, Irak1, Cmah, Dync1i2, Afap1l1, Nsd2, Bltp3a, Grm3, Ptges3-ps, Dact1, Hmcn1, Gm37102, Caps2, RP23-355I5.3, Zfp169,
Ppox, Plcz1, mt-Co3, Ptn, Aida, Orc4, Idh1, Rnf122, Gm6480, Cntln, Rps7-ps3, AC149090.1, Rpl10a-ps1, Casp3, Mbtd1, Klhl31, Rad51ap2, Pisd-ps2, Pamr1, Cfap119, 5530401A14Rik, Gm21244, Cfap210, Gm44715, Hexd,
Rps13-ps2, Gm13341, Gapdhrt, Myom3, Kctd16, Tmem150a, Rgs10, Rps6-ps4, Gm10288, 9130230L23Rik, Ltbp1, Gm43941, Otud4, Scai, Ttll4, Pcdhac1, Tnfrsf10b, Dync2li1, P2ry12, Ppfibp1, Memo1, Grk4, Gm44578, Slc35e2, Tpp1,
Gm13340, Gm8399, Gm28437, Uggt2, HIST1H2AP, Eef1akmt3, Zfp277, Or51ab3, Rpl37rt, P3h1, Zfp2, mt-Cytb, Zfp488, Sytl2, Trak2, Cpa6, Anxa11, Or51e2, Dcx, Itm2a, GM17374, Gm44922, Lta4h, Gm37601, Zfp932,
Colec12, Gm15725, Gm43540, Slc13a1, Exoc1, Gm12191, A330044P14RIK, Lrrc17, Ptprd, Prkdc, Pus7, Acad9, Hoxb1, Uba52, Gm14303, Gm12918, AC132444.6, Tshz3, Gm10221, Gm11400, Gm17131, Gm2420, Zfp354a, Dusp23, Ednrb,
Il10ra, Bmx, Mtf2, Tbl1x, Tgfbr1, Dph6, Gm10163, Cmpk1, Gm45038, Gm11960, Znrf3, Cbx3, Alg13, Pomt2, Siglech, Nav3, Phykpl, Gm20708, Prpf39, Gm43960, Gm10293, GM21750, Gm8956, Tkfc, Obox3,
Gm12286, Atp8b2, Clca3a1, Miip, Gm14305, Hddc3, Lrp13, Slc9a9, Entpd4, Csf1r, Gm42718, Ube2g1, Mrgprc2-ps, Vmn1r58, Pcdh15, Gm15542, Pax8, Hecw2, Gm44984, Phc1, Mtch2, Mcam, mt-Nd4, Pisd-ps1, Gm13722,
Ints2, Psenen-ps, Gnb4, Gm15427, Gm10443, Elapor2, Rpl23a-ps3, Brpf1, Hsd3b2, Sytl5, Pld4, GM26602, Gm42785, E030030I06Rik, Gm42669, Gm5844, Gm12346, Mgp, GM11518, Gm10780, Sorbs2, Ghr, Gkn3, Tgfbrap1, Pisd,
Prom1, Rufy2, Iqgap3, Dnmt3a, Atp13a5, Muc3a, Srcap, Gm43498, mt-Atp6, Lypd6, Rasl12, Gm6863, Gm7609, Gm14735, Gm42927, Pign, Gm20768, Gm7336, Traf5, GM10025, Ankra2, Apc, Tpd52, GM15440, Noxo1,
Gm4034, Apcdd1, Tlcd1, Vmn2r55, GM21962, Gm37515, Gm17132, Ncoa4-ps, Invs, Gm28661, Cercam, Apol6, Aspa, Srpk3, Sfi1, Rnf138, Sox11, Lrrtm4, Camk4, H2-T27, Gm11225, Foxred1, Pak5, Rnpepl1, Xirp2
